Gene set: USP28
Species: Homo sapiens
Database: Harmonizome dataset CM4AI KOLF21J CRISPRi Gene Perturbation Atlas
Description: ubiquitin specific peptidase 28. The ubiquitin-dependent protein degradation pathway is essential for proteolysis of intracellular proteins and peptides. Enzymes that remove ubiquitin from ubiquitin-conjugated peptides, like USP28, affect the fate and degradation of intracellular proteins and are essential for maintenance of cell-free ubiquitin pools (Valero et al., 2001).[supplied by OMIM, Mar 2008] (NCBI Entrez Gene Database, 57646)
Set type: gene perturbation
Association: gene-gene perturbation associations by differential expression of gene A following perturbation of gene B
Measurement: gene expression by RNA-seq

Increased expression (219):
BTC, SLC30A2, SLC30A4, TAS2R1, TNFSF18, SHCBP1L, HCRTR2, BSX, SLC28A2, SIGLEC5, SSMEM1, TBR1, FABP1, PCDHB6, C4A, HORMAD1, CRISP2, BLK, UMOD, ELSPBP1, KCNE1, CD69, S100A5, GPD1, ICAM2,
ASCL2, STOML3, CEACAM21, MMP13, MMP10, LHB, PITX2, GALP, TPRX1, BMP5, NMUR2, RTP3, HIC1, STEAP4, NR4A3, TYRP1, FGF7, HTR4, CAMP, SMIM39, VSIR, TYROBP, HBG2, TMIGD1, PDC,
ADRB3, ASB4, TTR, TRARG1, BNIP5, WDR97, SPMIP7, ANKRD42-DT, SPMIP3, CIMAP1B, SYSRN, SMIM35, TAFA1, SPDYE9, RTL1, C15orf62, S100G, MCEMP1, COXFA4L2, NCBP2L, FOXL1, HLF, ASB15, SCN2B, BSND,
FOXD1, COX7B, PCDHA7, SPDYC, C1QTNF9, TLR8, TLR1, FCGR2B, OR8D4, HPR, NXPE2, SPATA31A6, TMEM156, FNDC9, CAMK2B, WFDC1, WFDC9, PKDREJ, C16orf78, HUS1B, SERPINA6, KCNN4, KLF1, TAS2R50, ZSCAN4,
POF1B, EBLN1, SERPINB11, FATE1, THTPA, CLRN3, DUOX2, IL19, HRCT1, HOPX, CSF1R, CYP2D6, MOBP, LDLRAD1, GAS2L2, C1orf185, DRC7, OR52N4, SH2D1B, DMRT2, C8orf89, KLK15, FBXO40, ZNF335, IGF2,
LENEP, ITGB2, DMRT3, RGSL1, ITGBL1, CCDC166, PLA2G4E, PLEKHS1, CIDEA, ZMYND10, PRSS54, SLFN12L, IHH, DNAJC22, CHRM4, AMER3, HHIPL2, CETP, HP, NGB, APOD, OR3A3, TP53AIP1, FAM221B, MYRIP,
DYNLT2B, CNOT10, DMC1, SBNO1, ATP8A2, PDIA5, FNDC10, CXXC5, PITPNB, CFL2, ILDR1, SH3GLB2, SLC25A28, BCAS2, TM2D3, C1RL, ISYNA1, IGSF5, CMIP, VKORC1L1, EVL, SDC2, GFM2, GTF3C4, SPATA21,
LOXL4, MIP, VMAC, ACTL10, NEO1, TLK1, TSPAN7, BAG5, DPY19L1, SPAM1, PDZD7, NLRP6, ACY3, GRIA2, TMEM132A, OXLD1, SNX33, CAPNS1, BSG, ADAMTS12, GTF2H4, HIGD1A, ACSM6, MXD1, SLC27A5,
NDOR1, GFOD1, LMOD3, ACOT12, JSRP1, MYADML2, VSTM1, SLC7A14, XPOT, CCDC88C, CACNG4, TFPT, CALM2, SLC35H1, LASP1NB, MYO19, DCLK1, DONSON, TNFRSF11B

Decreased expression (105):
- FBXL20 (F-box and leucine rich repeat protein 20)
- S100B (S100 calcium binding protein B)
- CTAGE9 (CTAGE family member 9)
- CRYBB2 (crystallin beta B2)
- IZUMO4 (IZUMO family member 4)
- GMFG (glia maturation factor gamma)
- PLIN1 (perilipin 1)
- TPTE (transmembrane phosphatase with tensin homology)
- HEATR9 (HEAT repeat containing 9)
- BBS9 (Bardet-Biedl syndrome 9)
- ZAP70 (zeta chain of T cell receptor associated protein kinase 70)
- EPHB3 (EPH receptor B3)
- ADGRE3 (adhesion G protein-coupled receptor E3)
- USP28 (ubiquitin specific peptidase 28)
- PLEKHG7 (pleckstrin homology and RhoGEF domain containing G7)
- SESN3 (sestrin 3)
- SAMD11 (sterile alpha motif domain containing 11)
- CGB7 (chorionic gonadotropin subunit beta 7)
- NOTCH2NLB (notch 2 N-terminal like B)
- MB (myoglobin)
- PPP1R27 (protein phosphatase 1 regulatory subunit 27)
- FCMR (Fc mu receptor)
- C1orf105 (chromosome 1 open reading frame 105)
- DMRTC1 (DMRT like family C1)
- AKR7A3 (aldo-keto reductase family 7 member A3)
- RPS27L (ribosomal protein S27 like)
- C8orf88 (chromosome 8 open reading frame 88)
- CNTNAP4 (contactin associated protein family member 4)
- BAX (BCL2 associated X, apoptosis regulator)
- CNTN6 (contactin 6)
- SPEF1 (sperm flagellar and cilia associated 1)
- GJB3 (gap junction protein beta 3)
- GABRB2 (gamma-aminobutyric acid type A receptor subunit beta2)
- MED26 (mediator complex subunit 26)
- CNTNAP5 (contactin associated protein family member 5)
- IGFBP4 (insulin like growth factor binding protein 4)
- DEPDC7 (DEP domain containing 7)
- CYB5D1 (cytochrome b5 domain containing 1)
- SPINT2 (serine peptidase inhibitor, Kunitz type 2)
- VPS36 (vacuolar protein sorting 36 homolog)
- MDM2 (MDM2 proto-oncogene)
- RABGAP1 (RAB GTPase activating protein 1)
- PRKACA (protein kinase cAMP-activated catalytic subunit alpha)
- IRF1 (interferon regulatory factor 1)
- CNTN5 (contactin 5)
- N4BP1 (NEDD4 binding protein 1)
- BMP2 (bone morphogenetic protein 2)
- ARHGEF37 (Rho guanine nucleotide exchange factor 37)
- MLXIPL (MLX interacting protein like)
- B4GALT6 (beta-1,4-galactosyltransferase 6)
- HEPH (hephaestin)
- ITIH5 (inter-alpha-trypsin inhibitor heavy chain 5)
- DNAH5 (dynein axonemal heavy chain 5)
- DHX38 (DEAH-box helicase 38)
- CEP68 (centrosomal protein 68)
- KCNJ3 (potassium inwardly rectifying channel subfamily J member 3)
- ZNF564 (zinc finger protein 564)
- DCP1B (decapping mRNA 1B)
- ZMAT3 (zinc finger matrin-type 3)
- GSDMA (gasdermin A)
- COL7A1 (collagen type VII alpha 1 chain)
- HTR1E (5-hydroxytryptamine receptor 1E)
- DECR1 (2,4-dienoyl-CoA reductase 1)
- HTR2C (5-hydroxytryptamine receptor 2C)
- REXO4 (RNA exonuclease 4)
- GET3 (guided entry of tail-anchored proteins factor 3, ATPase)
- ZNF324 (zinc finger protein 324)
- ZFP1 (ZFP1 zinc finger protein)
- DRAM1 (DNA damage regulated autophagy modulator 1)
- PRR19 (proline rich 19)
- ZFAND6 (zinc finger AN1-type containing 6)
- HPCAL1 (hippocalcin like 1)
- SCIN (scinderin)
- KCTD19 (potassium channel tetramerization domain containing 19)
- ZKSCAN4 (zinc finger with KRAB and SCAN domains 4)
- NTPCR (nucleoside-triphosphatase, cancer-related)
- STAB1 (stabilin 1)
- CFAP61 (cilia and flagella associated protein 61)
- CLIP4 (CAP-Gly domain containing linker protein family member 4)
- ANKRD13A (ankyrin repeat domain 13A)
- ASCC3 (activating signal cointegrator 1 complex subunit 3)
- WASF2 (WASP family member 2)
- SET (SET nuclear proto-oncogene)
- GNAT2 (G protein subunit alpha transducin 2)
- REN (renin)
- GPR150 (G protein-coupled receptor 150)
- GOLGA6L7 (golgin A6 family like 7)
- NSG2 (neuronal vesicle trafficking associated 2)
- HORMAD2 (HORMA domain containing 2)
- RRM2B (ribonucleotide reductase regulatory TP53 inducible subunit M2B)
- RP2 (RP2 activator of ARL3 GTPase)
- RBMX2 (RNA binding motif protein X-linked 2)
- PIAS2 (protein inhibitor of activated STAT 2)
- L3MBTL3 (L3MBTL histone methyl-lysine binding protein 3)
- PRKD2 (protein kinase D2)
- C5orf34 (chromosome 5 open reading frame 34)
- DNAI3 (dynein axonemal intermediate chain 3)
- TP53I3 (tumor protein p53 inducible protein 3)
- NT5C (5', 3'-nucleotidase, cytosolic)
- EIF2AK2 (eukaryotic translation initiation factor 2 alpha kinase 2)
- AGAP4 (ArfGAP with GTPase domain, ankyrin repeat and PH domain 4)
- RERG (RAS like estrogen regulated growth inhibitor)
- PCNP (PEST proteolytic signal containing nuclear protein)
- LTO1 (LTO1 maturation factor of ABCE1)
- FBXL5 (F-box and leucine rich repeat protein 5)
